# CPC006 HA1E 24H-ingenol 3, 20-dibenzoate-10.0

Organism: Homo sapiens
Source: Enrichr library LINCS L1000 Chem Pert
Set type: genes differentially expressed after treatment with a drug or compound
Resource: https://clue.io/

Up-regulated or higher (107):
ABCC5, ACOX1, ACTL7A, ADAM23, AGO2, AHNAK, AHR, AIRIM, ALG12, ALX3, AP2B1, APOE, AQP1, ARIH1, ASB6, ATF1, ATP11B, ATXN2L, AURKA, AVIL, BCKDK, BCL10, BCL2L10, BICD2, BLCAP,
BTBD1, CA4, CACYBP, CCDC144A, CCND1, CCNI, CD28, CD58, CDC14A, CDC40, CDK13, CHMP1B, CIB2, CLDN7, CNMD, CNOT1, CNPY2, COBL, DEXI, DLEC1, DNASE1L2, DPM2, DPT, DRD1, DUSP7,
DYRK2, EDA, EHD1, EIF1AX, EPRS1, ESR1, FAM149B1, FGFR2, FKBP1A, FMO3, GALNT3, GART, GET1, GGT1, GTF2H2B, GTPBP8, H3C8, HCN2, HDAC6, HEATR1, HFE, HLA-DMA, HNRNPH3, HOXA11, HRAS,
HSPH1, IGHM, INF2, ING1, ITGA2B, ITSN1, KCND3, KDSR, LINC01565, MAGOHB, MAMLD1, MTCL1, MYBL2, NOP14-AS1, NTRK2, P4HA2, PLS1, PRAF2, PTPRF, RAD50, RAP1GAP, RBM12B, RHPN1-AS1, RMC1, RUVBL1,
SYK, TAF1A, TDRD3, TMEM267, TMEM50A, ZNF813, ZNF814

Down-regulated or lower (89):
ECD, ARHGAP35, TGFBR2, KRT31, NAP1L1, PTPRC, RERGL, CXXC1, TRMT5, ISG20, PUF60, C11orf71, COL11A1, CHML, TENT4A, CYP2A7, POU3F2, CUL5, ASPN, ADCK2, ADAMTS7, TMEM97, IPO9, CRHR1, SASH3,
CD7, HAVCR1, CLCA2, FASTKD1, ASIC2, ABCE1, AP2S1, PPIL2, DCAF11, RGS2, TAFAZZIN, NQO2, COL16A1, FGA, FRZB, ANKRD2, CHRNA4, NUDT21, AGPAT4, JMJD7, CYLC1, HUS1, ACTL6B, STAMBP, COPZ2,
POP4, COLQ, CCDC92, CHMP3, KDM6A, ATG4A, BCLAF1, KLK10, TCF20, CCNC, AKT1, PSMC6, ETHE1, NPR2, COLEC12, FNDC4, INTS9, TIPARP, SSBP2, COCH, NUP133, CDKL3, ADCY2, RLBP1, CRYGA,
NPY, NRG1, TCP11L1, DCP1A, TSKU, CCDC59, MYO10, OGFRL1, CDKN2D, NAV2, DYNC1LI2, RELB, RAB11B, MAPKAPK2
